AD-26-RY42_0.01uM
Homo sapiens, Harmonizome dataset NIBR DRUG-seq U2OS MoA Box Gene Expression Profiles

Dose=0.01uM, 5-[[Pyridin-3-yl-[3-(trifluoromethyl)phenyl]methylidene]amino]oxypentanoic acid (Novartis, 6324661)

Link: https://pubchem.ncbi.nlm.nih.gov/compound/6324661
Set type: drug perturbation
Association: gene-drug perturbation associations by differential expression of gene following drug perturbation
Measurement: gene expression by RNA-seq

Increased expression (13):
RPLP2, LSM7, TRAP1, CDC20, MRPL13, SH2D4B, TBCB, RPS28, CIAO2B, APRT, CALR, OAZ1, GAPDH

Decreased expression (1):
HECW1
